Gene set: Transcriptomics Alzheimer Reveal Targets GSE67333 1
Species: Homo sapiens
Database: Enrichr library RNAseq Automatic GEO Signatures Human
Study: GSE67333
Set type: genes differentially expressed between conditions of a GEO RNA-seq study

Up-regulated or higher (250):
ABCA4, ABCC3, ABHD12B, AC004953.1, AC009120.3, AC026248.1, AC068279.3, ACKR3, ACTG1P3, ACTG1P4, AD000671.6, AGAP14P, AIFM3, ALDH1A1, ALDH7A1P1, ANKRD10, ANKRD24, AP000769.1, APLN, APOE, AURKAP1, B3GLCT, BBS1, BECN1P2, BRME1,
BTBD8, C14orf180, C4A, CACNA1A, CAPN11, CCDC116, CCDC163, CCDC3, CCDC40, CCDC57, CERS3, CH17-12M21.1, CH17-53B9.2, CIITA, CLDN18, COL21A1, COL7A1, CPSF1P1, CRHR2, CRIPAK, CSGALNACT1, CTB-50E14.5, CTD-2104P17.1, CTSH, CUX2,
CXCR5, CYP2A7, CYP4F24P, CYP4F3, DACH1, DDX51, DHRS9, DKK1, DNAJC5G, DNALI1, DNMT3B, DSC1, ECRG4, EEF1A1P30, ELOA3P, EMX1, ENPP3, ENTR1, EPB41L4B, EPHX4, ESPNP, EXD3, FAM162B, FAM163B, FANCE,
FANCG, FGF10, FMC1-LUC7L2, FMNL3, FPGT-TNNI3K, FREM3, FSTL4, GAPDHP23, GAPDHP33, GAPDHP74, GDF7, GPNMB, GRHL2, GS1-393G12.13, GSDMA, GULP1, GYPC, HAO2, HCG22, HLA-H, HSD3B2, HSD3BP2, HSPB2-C11orf52, HTR3B, HYI,
ID2, IFNLR1, IGFBP7, IGSF9B, IL3RA, INSM2, IQCC, ISLR, ITGAX, KCNH4, KCNH7, KCNS1, KIAA1614, KIF28P, KLHL38, KRT18P37, KRT31, KRT8P50, LENG8, LILRA2, LOXL3, LYPD8, MAMDC2, MAP3K7CL, MAPK12,
MCHR2, MELTF, MEOX1, MGAT5B, MKX, MME, MTCL1, MTHFD2L, MUC4, MUTYH, MYOM2, NBPF11, NBPF12, NGEF, NLRP9, NPEPL1, NPIPB4, NPM1P9, NPNT, NQO2, OR14I1, OR2A4, OR5AO1P, OR8S1, PABPC1P8,
PEBP4, PIDD1, PIGL, PILRA, PILRB, PKNOX2, PLCD1, PLXNB2, PNPLA7, POU6F2, PPP1R1A, PRH1-PRR4, PRRT4, PTGFRN, PTK7, QRFPR, RGS6, RORB, RP11-124D2.7, RP11-270M14.1, RP11-315D16.2, RP11-331F4.4, RP11-345J4.3, RP11-347C18.1, RP11-403I13.4,
RP11-404P21.8, RP11-407A16.1, RP11-420K10.1, RP11-439M15.1, RP11-466F5.6, RP11-468E2.1, RP11-488L18.3, RP11-520B13.8, RP11-535M15.2, RP11-603J24.7, RP11-815J4.7, RP11-959F10.4, RP13-279N23.2, RP13-580B18.2, RP5-837I24.1, RP5-961K14.2, RPS3P7, S100A2, SATB2, SCART1, SEC16B, SEC31B, SERPINE1, SFI1, SLC22A25,
SLC22A8, SLC22A9, SLC24A1, SLC24A4, SLC27A3, SLC2A11, SLC39A12, SLC7A11, SLC7A6, SMG1P4, SMLR1, SNX18P9, SORCS1, SOX6, SPAG5, STAG3L5P, STRC, STRIP2, SULT1A4, TBR1, TCEA3, TDRD6, TESPA1, TFAP2E, TIAM2,
TMCO6, TMEM14C, TOE1, TRABD2A, TRIM54, TRIM73, TSPYL6, U2AF1, UBAP1L, UBE2C, UVSSA, VAV3, VEGFD, VIM, VTN, VWCE, WASHC2EP, WBP2NL, WDR73, WDR97, ZACN, ZBTB45P2, ZNF354B, ZNF827, ZSCAN10

Down-regulated or lower (250):
AC006538.4, AC009950.1, ACSL4, ACVR1C, ADM, ADRA1D, AFF2, AKAIN1, ANKRD42, AP2B1, AP3S1, ATP6V0E2, B4GALT6, BCHE, BEX5, BPGM, BTBD3, C14orf132, C1QL3, CABP7, CACNA2D1, CACNG8, CALN1, CARTPT, CEMIP2,
CH507-9B2.4, CHGB, CHP1, CHRNA9, CLMP, CLUL1, COL25A1, COL4A1, COL4A2, CPNE2, CRACD, CREG2, CSNK1G3, CTXND1, CYCS, DAB1, DCC, DCLK1, DIAPH2, DLG2, DLG3, DMXL2, DNAI3, DNAJC6, DOCK4,
DOHH, DPP6, DYNLT3, EFR3B, EIF3C, ELMOD1, ELOVL4, EMB, ENTREP2, EPHA6, ERC1, ERICH3, ETV1, F13A1, FABP6, FAM20B, FAM27D1, FAM81A, FAM8A1, FAT4, FCGBP, FCGR3A, FILIP1, FNDC1, FOSL2,
GPC3, GPD2, GPR12, GPR22, GPR26, GREM2, GRIA1, GRIA2, GRIN2A, GRIN2B, GRK3, H4C2, HAP1, HCN1, HS6ST3, HTR7, HTRA3, HYCC1, IFITM1, IGFBP3, IGFBP4, IRX2-DT, ITGA4, ITGBL1, ITPRID1,
KCNAB1, KCNS3, KCNT2, KIAA0513, KIF3A, KIT, KL, KLHL23, KPNA2, LAMC2, LBH, LIG4, LMCD1, LSAMP, LUZP2, LXN, LYNX1, LYPD1, MAP1B, MAP3K9, MAS1, MEGF11, MEIS3P2, METRNL, MIDN,
MT-ATP6, MT-CO1, MT-CO2, MT-CO3, MT-CYB, MT-ND2, MT-ND3, MT-ND4, MT-ND5, MT-ND6, MTCO1P12, MXRA5, MYO1B, NAP1L2, NBEA, NCOA2, NELL2, NETO2, NEURL1B, NEUROD6, NLGN1, NOP56, NRG1, NRIP3, NRN1,
NRP2, NSFP1, OXTR, PAQR9, PCDH20, PDE10A, PDLIM4, PEX5L, PGAP1, PGAP4, PGM2L1, PIP5K1B, PLS1, PODXL2, POSTN, PPM1E, PRKCA, PTPRG, PTPRO, PTX3, QSOX1, RAB3C, RALB, RASGRF1, RIMS1,
RP11-248J23.7, RP11-544M22.13, RP11-93O17.2, RPL18AP3, RSPO3, RWDD2B, SCG2, SCN2B, SERTM1, SEZ6L, SH3RF1, SLC1A1, SLC24A3, SLC27A2, SLC8A1, SLIT2, SLIT3, SLITRK3, SLITRK4, SMIM11, SNHG32, SPATA13, SPATA31A6, SPATA31E2P, SPRY4,
SRXN1, ST8SIA2, STAB1, STAT1, STC1, STIM2, SULF2, SUSD4, SUSD6, SYNGR1, SYNJ1, SYTL5, TAC1, TACR1, TCF15, TDRD9, TDRKH, TENM1, TENM2, TENM3, THY1, TIPE3, TMEM178B, TMEM229B, TMTC1,
TP53INP2, TRHR, TRIB1, TRIM36, TRNP1, TRPC4, TRPC5, TSLIG3A, TSNAX-DISC1, UBASH3B, UHMK1, USP12, VAMP2, VXN, WASF1, WNT11, WSCD2, YBX2, Z83313.1, ZIC4, ZMAT5, ZNF311, ZNF883, ZNG1B, ZPR1
